Organism: Homo sapiens
Source: Enrichr library LINCS L1000 Chem Pert
Set type: genes differentially expressed after treatment with a drug or compound
Resource: https://clue.io/

Up-regulated or higher (116):
- PPP1R14B (protein phosphatase 1 regulatory inhibitor subunit 14B)
- CNOT3 (CCR4-NOT transcription complex subunit 3)
- CYP2C9 (cytochrome P450 family 2 subfamily C member 9)
- AAK1 (AP2 associated kinase 1)
- EHD2 (EH domain containing 2)
- JUN (Jun proto-oncogene, AP-1 transcription factor subunit)
- RBKS (ribokinase)
- HOMER2 (homer scaffold protein 2)
- SMNDC1 (survival motor neuron domain containing 1)
- NOS3 (nitric oxide synthase 3)
- KLF3-AS1 (KLF3 antisense RNA 1)
- MEAK7 (MTOR associated protein MEAK7)
- GINS2 (GINS complex subunit 2)
- GATA3 (GATA binding protein 3)
- POLE2 (DNA polymerase epsilon 2, accessory subunit)
- PHKB (phosphorylase kinase regulatory subunit beta)
- NOTCH1 (notch receptor 1)
- CCHCR1 (coiled-coil alpha-helical rod protein 1)
- CPD (carboxypeptidase D)
- HNF4G (hepatocyte nuclear factor 4 gamma)
- WASHC3 (WASH complex subunit 3)
- FBXL12 (F-box and leucine rich repeat protein 12)
- HADH (hydroxyacyl-CoA dehydrogenase)
- ZNF79 (zinc finger protein 79)
- CDKN2D (cyclin dependent kinase inhibitor 2D)
- HLF (HLF transcription factor, PAR bZIP family member)
- EPM2A (EPM2A glucan phosphatase, laforin)
- MNAT1 (MNAT1 component of CDK activating kinase)
- ACTL7B (actin like 7B)
- CCL19 (C-C motif chemokine ligand 19)
- ZNF783 (zinc finger protein 783)
- DNAH9 (dynein axonemal heavy chain 9)
- JPT2 (Jupiter microtubule associated homolog 2)
- APRT (adenine phosphoribosyltransferase)
- DCAF10 (DDB1 and CUL4 associated factor 10)
- AMDHD2 (amidohydrolase domain containing 2)
- AP2S1 (adaptor related protein complex 2 subunit sigma 1)
- DAZAP2 (DAZ associated protein 2)
- EPB41L2 (erythrocyte membrane protein band 4.1 like 2)
- ODR4 (odr-4 GPCR localization factor homolog)
- EI24 (EI24 autophagy associated transmembrane protein)
- ZNF821 (zinc finger protein 821)
- PRCP (prolylcarboxypeptidase)
- CCL25 (C-C motif chemokine ligand 25)
- AKT1 (AKT serine/threonine kinase 1)
- GPATCH1 (G-patch domain containing 1)
- UBE2C (ubiquitin conjugating enzyme E2 C)
- NMT1 (N-myristoyltransferase 1)
- UTP14A (UTP14A small subunit processome component)
- TRAPPC3 (trafficking protein particle complex subunit 3)
- P4HA2 (prolyl 4-hydroxylase subunit alpha 2)
- CCR9 (C-C motif chemokine receptor 9)
- ARID5B (AT-rich interaction domain 5B)
- ZNHIT3 (zinc finger HIT-type containing 3)
- RAD50 (RAD50 double strand break repair protein)
- ABR (ABR activator of RhoGEF and GTPase)
- ANP32A (acidic nuclear phosphoprotein 32 family member A)
- EMC7 (ER membrane protein complex subunit 7)
- MAIP1 (matrix AAA peptidase interacting protein 1)
- CTF1 (cardiotrophin 1)
- DNTTIP2 (deoxynucleotidyltransferase terminal interacting protein 2)
- GLP2R (glucagon like peptide 2 receptor)
- ZNHIT6 (zinc finger HIT-type containing 6)
- TCERG1 (transcription elongation regulator 1)
- ARFGAP1 (ARF GTPase activating protein 1)
- KIF5C (kinesin family member 5C)
- ASRGL1 (asparaginase and isoaspartyl peptidase 1)
- CA14 (carbonic anhydrase 14)
- AURKA (aurora kinase A)
- ARHGEF3 (Rho guanine nucleotide exchange factor 3)
- CREBBP (CREB binding lysine acetyltransferase)
- CDC14A (cell division cycle 14A)
- NQO2 (N-ribosyldihydronicotinamide:quinone dehydrogenase 2)
- HDAC6 (histone deacetylase 6)
- TBC1D1 (TBC1 domain family member 1)
- DNAI2 (dynein axonemal intermediate chain 2)
- REG1CP (regenerating family member 1 gamma, pseudogene)
- PSORS1C2 (psoriasis susceptibility 1 candidate 2)
- AASS (aminoadipate-semialdehyde synthase)
- PTK2B (protein tyrosine kinase 2 beta)
- ZNHIT2 (zinc finger HIT-type containing 2)
- ARHGAP28 (Rho GTPase activating protein 28)
- C5 (complement C5)
- CA4 (carbonic anhydrase 4)
- C11orf71 (chromosome 11 open reading frame 71)
- CARMIL1 (capping protein regulator and myosin 1 linker 1)
- HSD17B11 (hydroxysteroid 17-beta dehydrogenase 11)
- ARHGAP33 (Rho GTPase activating protein 33)
- C2CD5 (C2 calcium dependent domain containing 5)
- CEP76 (centrosomal protein 76)
- ATP2B1 (ATPase plasma membrane Ca2+ transporting 1)
- CYP51A1 (cytochrome P450 family 51 subfamily A member 1)
- ZNF787 (zinc finger protein 787)
- NPM1 (nucleophosmin 1)
- ARHGAP12 (Rho GTPase activating protein 12)
- PIK3R3 (phosphoinositide-3-kinase regulatory subunit 3)
- UTP25 (UTP25 small subunit processome component)
- ABCC6 (ATP binding cassette subfamily C member 6)
- RAB27A (RAB27A, member RAS oncogene family)
- NOP14-AS1 (NOP14 antisense RNA 1)
- HEMK1 (HemK methyltransferase 1, mitochondrial release factors N(5)-glutamine)
- CDH3 (cadherin 3)
- CCKAR (cholecystokinin A receptor)
- CXCR5 (C-X-C motif chemokine receptor 5)
- CCND2 (cyclin D2)
- ACTL8 (actin like 8)
- SGF29 (SAGA complex associated factor 29)
- ASPN (asporin)
- CDHR1 (cadherin related family member 1)
- CCND1 (cyclin D1)
- ADH5 (alcohol dehydrogenase 5 (class III), chi polypeptide)
- LAP3 (leucine aminopeptidase 3)
- CEP104 (centrosomal protein 104)
- HBB (hemoglobin subunit beta)
- COL8A2 (collagen type VIII alpha 2 chain)
- APEH (acylaminoacyl-peptide hydrolase)

Down-regulated or lower (66):
ADRB1, ADK, ITCH, DRAM1, DLK2, FH, KNOP1, LINC01565, PRKCI, ETV5, CD36, DYRK1B, EGFR, ANKRD12, COL18A1, EP300, ATP2C2, NOX5, DSG2, CALM1, KCNJ16, EFHD1, MYO1F, COPB2, ERBB2,
DPH5, SMC1A, PPWD1, MELK, CD1E, ATP6V1D, CD81, TEDC2, GAPDH, GUSBP11, CTSL, GHRHR, GOLGA1, GZMK, IGF2R, AHNAK, PLEKHH3, ANO2, CYB5R2, CALU, TMEM258, APOA1, RMC1, H2BC8, CMPK1,
COCH, C6orf62, DNPH1, NTRK2, CDK16, IGFBP6, TMEM267, AOAH, TP53BP2, HSPG2, ABHD6, CALCRL, GUF1, KDSR, CLEC11A, ERG28

Gene list: CPC013 A375 6H-BRD-K86761848-10.0
